# AE-38-LX10_1uM

Organism: Homo sapiens
Source: Harmonizome dataset NIBR DRUG-seq U2OS MoA Box Gene Expression Profiles
Set type: drug perturbation
Association: gene-drug perturbation associations by differential expression of gene following drug perturbation
Measurement: gene expression by RNA-seq

Dose=1uM, 3-{[(1r,2s)-2-Aminocyclohexyl]amino}-5-(1h-Indol-7-Ylamino)-1,2,4-Triazine-6-Carboxamide, Syk tyrosine kinase inhibitor;selective SYK inhibitor targeting SYK (Novartis, 72202597)

Increased expression (81):
- FAU (FAU ubiquitin like and ribosomal protein S30 fusion)
- ATP6V0B (ATPase H+ transporting V0 subunit b)
- RPS9 (ribosomal protein S9)
- RPL28 (ribosomal protein L28)
- RPLP2 (ribosomal protein lateral stalk subunit P2)
- RPL15 (ribosomal protein L15)
- RPL13A (ribosomal protein L13a)
- RPLP1 (ribosomal protein lateral stalk subunit P1)
- SF3B5 (splicing factor 3b subunit 5)
- MT2A (metallothionein 2A)
- RPS14 (ribosomal protein S14)
- RPS5 (ribosomal protein S5)
- RPS19 (ribosomal protein S19)
- RPL38 (ribosomal protein L38)
- RPL18A (ribosomal protein L18a)
- MRPL13 (mitochondrial ribosomal protein L13)
- RPS11 (ribosomal protein S11)
- LAMTOR4 (late endosomal/lysosomal adaptor, MAPK and MTOR activator 4)
- BEX2 (brain expressed X-linked 2)
- RPL23 (ribosomal protein L23)
- CD63 (CD63 molecule)
- ELOB (elongin B)
- TIMP1 (TIMP metallopeptidase inhibitor 1)
- RPS17 (ribosomal protein S17)
- RPS13 (ribosomal protein S13)
- MRPL41 (mitochondrial ribosomal protein L41)
- RPS21 (ribosomal protein S21)
- RPL19 (ribosomal protein L19)
- ATP5MF (ATP synthase membrane subunit f)
- SERF2 (small EDRK-rich factor 2)
- RPLP0 (ribosomal protein lateral stalk subunit P0)
- RPL36 (ribosomal protein L36)
- GUK1 (guanylate kinase 1)
- RPS15 (ribosomal protein S15)
- PSMB3 (proteasome 20S subunit beta 3)
- POLR2L (RNA polymerase II, I and III subunit L)
- LGALS1 (galectin 1)
- RPS18 (ribosomal protein S18)
- PSMG3 (proteasome assembly chaperone 3)
- RPL10A (ribosomal protein L10a)
- SSR4 (signal sequence receptor subunit 4)
- KISS1 (KiSS-1 metastasis suppressor)
- RPS10 (ribosomal protein S10)
- MYL12B (myosin light chain 12B)
- MZT2B (mitotic spindle organizing protein 2B)
- RPS29 (ribosomal protein S29)
- RPS16 (ribosomal protein S16)
- UQCR11 (ubiquinol-cytochrome c reductase, complex III subunit XI)
- CRYAB (crystallin alpha B)
- RPS3 (ribosomal protein S3)
- UBA52 (ubiquitin A-52 residue ribosomal protein fusion product 1)
- NDUFA11 (NADH:ubiquinone oxidoreductase subunit A11)
- LY6G6F-LY6G6D (LY6G6F-LY6G6D readthrough)
- RACK1 (receptor for activated C kinase 1)
- NPC2 (NPC intracellular cholesterol transporter 2)
- GSTP1 (glutathione S-transferase pi 1)
- C19orf33 (chromosome 19 open reading frame 33)
- FAHD2A (fumarylacetoacetate hydrolase domain containing 2A)
- RPL18 (ribosomal protein L18)
- TNNI3 (troponin I3, cardiac type)
- ROMO1 (reactive oxygen species modulator 1)
- DDTL (D-dopachrome tautomerase like)
- UQCRQ (ubiquinol-cytochrome c reductase complex III subunit VII)
- RPL37 (ribosomal protein L37)
- CHURC1-FNTB (CHURC1-FNTB readthrough)
- GSTO1 (glutathione S-transferase omega 1)
- RPS8 (ribosomal protein S8)
- RPS27A (ribosomal protein S27a)
- RPL35 (ribosomal protein L35)
- PAGE2B (PAGE family member 2B)
- LSM7 (LSM7 homolog, U6 small nuclear RNA and mRNA degradation associated)
- NDUFS6 (NADH:ubiquinone oxidoreductase subunit S6)
- C12orf57 (chromosome 12 open reading frame 57)
- TSTD1 (thiosulfate sulfurtransferase like domain containing 1)
- PHPT1 (phosphohistidine phosphatase 1)
- PFDN5 (prefoldin subunit 5)
- BLOC1S1 (biogenesis of lysosomal organelles complex 1 subunit 1)
- DPM3 (dolichyl-phosphate mannosyltransferase subunit 3, regulatory)
- CISD3 (CDGSH iron sulfur domain 3)
- PSME1 (proteasome activator subunit 1)
- NDUFB11 (NADH:ubiquinone oxidoreductase subunit B11)

Decreased expression (56):
- LAMB3 (laminin subunit beta 3)
- HNRNPA2B1 (heterogeneous nuclear ribonucleoprotein A2/B1)
- CDK5 (cyclin dependent kinase 5)
- EDN2 (endothelin 2)
- DNAJC5 (DnaJ heat shock protein family (Hsp40) member C5)
- COL1A1 (collagen type I alpha 1 chain)
- TUBB (tubulin beta class I)
- KPNB1 (karyopherin subunit beta 1)
- ZNF316 (zinc finger protein 316)
- TTI1 (TELO2 interacting protein 1)
- SPARC (secreted protein acidic and cysteine rich)
- CERS2 (ceramide synthase 2)
- FLOT1 (flotillin 1)
- CALB2 (calbindin 2)
- KDELR1 (KDEL endoplasmic reticulum protein retention receptor 1)
- CLU (clusterin)
- PPP3CA (protein phosphatase 3 catalytic subunit alpha)
- NFYA (nuclear transcription factor Y subunit alpha)
- TARDBP (TAR DNA binding protein)
- TMSB4X (thymosin beta 4 X-linked)
- SSRP1 (structure specific recognition protein 1)
- NONO (non-POU domain containing octamer binding)
- RHOB (ras homolog family member B)
- PPP2R1A (protein phosphatase 2 scaffold subunit Aalpha)
- PKM (pyruvate kinase M1/2)
- DHRS2 (dehydrogenase/reductase 2)
- EIF3B (eukaryotic translation initiation factor 3 subunit B)
- TUBB2B (tubulin beta 2B class IIb)
- TMED9 (transmembrane p24 trafficking protein 9)
- CHD4 (chromodomain helicase DNA binding protein 4)
- DYNC1H1 (dynein cytoplasmic 1 heavy chain 1)
- KRT81 (keratin 81)
- MARCKSL1 (MARCKS like 1)
- ACTN1 (actinin alpha 1)
- REXO2 (RNA exonuclease 2)
- GPRC5A (G protein-coupled receptor class C group 5 member A)
- KRT75 (keratin 75)
- PPP6R2 (protein phosphatase 6 regulatory subunit 2)
- COL6A1 (collagen type VI alpha 1 chain)
- DOCK1 (dedicator of cytokinesis 1)
- SIRAL1 (SIR2 antiphage like 1)
- EEF1A2 (eukaryotic translation elongation factor 1 alpha 2)
- KDM1A (lysine demethylase 1A)
- ATP6V0C (ATPase H+ transporting V0 subunit c)
- PCBP1 (poly(rC) binding protein 1)
- MOGAT1 (monoacylglycerol O-acyltransferase 1)
- ENO1 (enolase 1)
- STIP1 (stress induced phosphoprotein 1)
- POLR1A (RNA polymerase I subunit A)
- CRABP2 (cellular retinoic acid binding protein 2)
- FOXP4 (forkhead box P4)
- COL12A1 (collagen type XII alpha 1 chain)
- SEPTIN6 (septin 6)
- CEP250 (centrosomal protein 250)
- FBXO2 (F-box protein 2)
- FADS2 (fatty acid desaturase 2)

Link: https://pubchem.ncbi.nlm.nih.gov/compound/72202597
